Organism: Homo sapiens
Source: Harmonizome dataset Tahoe Therapeutics Tahoe 100M Perturbation Atlas
Set type: drug perturbation
Association: gene-drug perturbation associations by differential expression of gene following drug perturbation
Measurement: gene expression by RNA-seq

Increased expression (100):
HSP90AB1, GAPDH, GPRC5A, PABPC1, UBC, PHLDA1, TM4SF1, EEF2, ERRFI1, KTN1, RAI1, EEF1A1, UAP1, PCBP2, TXNRD1, DST, SLC38A2, BNIP3L, NPM1, RPS12, EREG, RPS27A, CENPF, SET, SRRM2,
RPS2, RPS6, EEF1G, PRRC2C, MACF1, SFPQ, AHNAK, RTN4, TOP2A, RACK1, EIF4G1, TPM3, YWHAE, CTNNA1, FLNB, CXCL8, RPS8, CAPRIN2, HSP90AA1, BCAR3, DYNC1H1, HDGF, PSD3, DNAJB6, TRIO,
WDR43, RPL4, DNAJC5, GBE1, MYH9, KMT2E, SRSF4, PLK2, VMP1, DHX40, CCNL1, RPL5, DSTN, ETS1, MCL1, HSPA9, MBNL2, PGAM4, YWHAG, HNRNPA1, SRGAP1, RPL26, NFAT5, RASAL2, NONO,
TUBA1B, RBM39, FNIP1, XPO1, JUN, MKI67, RHOA, EZR, EGLN1, SLC4A7, HSPA8, SRSF11, KCNMA1, FTH1, UACA, RASA2, EIF1, BCLAF1, EIF3M, GOLGA4, PAPOLA, SMAD3, SAMD4A, UBE2C, RPL37

Decreased expression (100):
- VIM (vimentin)
- HSPA5 (heat shock protein family A (Hsp70) member 5)
- HSP90B1 (heat shock protein 90 beta family member 1)
- MT2A (metallothionein 2A)
- TP63 (tumor protein p63)
- RPL35A (ribosomal protein L35a)
- ERO1A (endoplasmic reticulum oxidoreductase 1 alpha)
- HLA-B (major histocompatibility complex, class I, B)
- TPT1 (tumor protein, translationally-controlled 1)
- SMURF1 (SMAD specific E3 ubiquitin protein ligase 1)
- IARS1 (isoleucyl-tRNA synthetase 1)
- RAB7A (RAB7A, member RAS oncogene family)
- STAT1 (signal transducer and activator of transcription 1)
- LOC112694756 (uncharaterized LOC112694756)
- IMMP2L (inner mitochondrial membrane peptidase subunit 2)
- LMAN1 (lectin, mannose binding 1)
- FTL (ferritin light chain)
- RNF213 (ring finger protein 213)
- KPNB1 (karyopherin subunit beta 1)
- KLF6 (KLF transcription factor 6)
- FBXO11 (F-box protein 11)
- ZNF217 (zinc finger protein 217)
- H1-0 (H1.0 linker histone)
- BSG (basigin (Ok blood group))
- HMGA1 (high mobility group AT-hook 1)
- GNAS (GNAS complex locus)
- RPS4X (ribosomal protein S4 X-linked)
- NDRG1 (N-myc downstream regulated 1)
- PKM (pyruvate kinase M1/2)
- RPS24 (ribosomal protein S24)
- DEK (DEK proto-oncogene)
- RASSF8 (Ras association domain family member 8)
- ARF1 (ARF GTPase 1)
- DLG1 (discs large MAGUK scaffold protein 1)
- RPLP1 (ribosomal protein lateral stalk subunit P1)
- WSB1 (WD repeat and SOCS box containing 1)
- DENND5B (DENN domain containing 5B)
- RIGI (RNA sensor RIG-I)
- TFRC (transferrin receptor)
- KDM3A (lysine demethylase 3A)
- PGK1 (phosphoglycerate kinase 1)
- KMT2C (lysine methyltransferase 2C)
- VCL (vinculin)
- IFITM1 (interferon induced transmembrane protein 1)
- RLF (RLF zinc finger)
- MARCHF6 (membrane associated ring-CH-type finger 6)
- SLC25A36 (solute carrier family 25 member 36)
- TUT4 (terminal uridylyl transferase 4)
- NF1 (neurofibromin 1)
- SEPTIN7 (septin 7)
- GNGT1 (G protein subunit gamma transducin 1)
- RAB6A (RAB6A, member RAS oncogene family)
- CADM2 (cell adhesion molecule 2)
- BRWD3 (bromodomain and WD repeat domain containing 3)
- RPS28 (ribosomal protein S28)
- TFDP2 (transcription factor Dp-2)
- RPL38 (ribosomal protein L38)
- GNB1 (G protein subunit beta 1)
- KLHL24 (kelch like family member 24)
- MORF4L2 (mortality factor 4 like 2)
- ADAM10 (ADAM metallopeptidase domain 10)
- WDR45B (WD repeat domain 45B)
- NPAS2 (neuronal PAS domain protein 2)
- WARS1 (tryptophanyl-tRNA synthetase 1)
- MKLN1 (muskelin 1)
- CUX1 (cut like homeobox 1)
- SEC23A (SEC23 homolog A, COPII component)
- MAP1LC3B (microtubule associated protein 1 light chain 3 beta)
- COPB2 (coat protein complex I subunit beta 2)
- ARHGAP5 (Rho GTPase activating protein 5)
- SPRY4 (sprouty RTK signaling antagonist 4)
- RPS6KA3 (ribosomal protein S6 kinase A3)
- AHNAK2 (AHNAK nucleoprotein 2)
- PJA2 (praja ring finger ubiquitin ligase 2)
- RUNX1 (RUNX family transcription factor 1)
- APP (amyloid beta precursor protein)
- CD109 (CD109 molecule)
- MINDY2 (MINDY lysine 48 deubiquitinase 2)
- TPM4 (tropomyosin 4)
- TNFRSF10D (TNF receptor superfamily member 10d)
- RNF216 (ring finger protein 216)
- ANKIB1 (ankyrin repeat and IBR domain containing 1)
- GNPDA1 (glucosamine-6-phosphate deaminase 1)
- CUL4B (cullin 4B)
- PARP4 (poly(ADP-ribose) polymerase family member 4)
- ANKHD1 (ankyrin repeat and KH domain containing 1)
- SERPINB6 (serpin family B member 6)
- SNX14 (sorting nexin 14)
- RPL34 (ribosomal protein L34)
- CHD9 (chromodomain helicase DNA binding protein 9)
- AGO2 (argonaute RISC catalytic component 2)
- UBAP2L (ubiquitin associated protein 2 like)
- AGPAT3 (1-acylglycerol-3-phosphate O-acyltransferase 3)
- GCLM (glutamate-cysteine ligase modifier subunit)
- SMYD3 (SET and MYND domain containing 3)
- ZDHHC14 (zDHHC palmitoyltransferase 14)
- RPLP0 (ribosomal protein lateral stalk subunit P0)
- CAVIN1 (caveolae associated protein 1)
- NT5C2 (5'-nucleotidase, cytosolic II)
- EXOC4 (exocyst complex component 4)

Gene set: Naproxen_MIA PaCa-2
Naproxen perturbation in MIA PaCa-2 cell line (Tahoe Therapeutics)
